Organism: Homo sapiens
Source: Harmonizome dataset LINCS L1000 CMAP CRISPR Knockout Consensus Signatures
Set type: gene perturbation
Association: gene-gene associations by differential expression of gene A following perturbation of gene B
Measurement: gene expression by L1000 assay

Increased expression (250):
CXCL1, TUBB2A, ATF3, PLA2G2A, CXCL8, ZIC1, ASNS, MMP3, KLF6, LCN2, CRYAB, ADAMTS1, JCHAIN, IFITM1, PROM1, REG1A, SELENOP, PSMB9, RTN2, CHAC1, CCL20, CRABP1, AGT, FABP5, KRT19,
ASPN, COL6A2, PRUNE2, TFF1, THBS2, GAL, MMP10, PRDX2, IFITM3, ASS1, CD320, SPINK2, ADA, MUC2, PI3, MZB1, RRAGD, LIMA1, NPTX2, PDGFRL, TUBB2B, DHRS7, NVL, H1-2, NCAM1,
CLTB, NRCAM, SPON2, IGLL1, HPRT1, PKIG, SNCA, ADAMTS5, KLF4, CFB, UCHL1, PIM1, GPX3, MCOLN1, AMDHD2, RNF167, IGFBP5, POLR2I, CXCL14, RPS4Y1, DDIT3, FOSL1, TNFAIP3, RASSF1, MXRA5,
STUB1, DNAJC12, ZNF91, HDAC9, FAM30A, RIMS3, GMDS, LCK, IFI27, SERPING1, F3, ODC1, PRR5, IER3, C1R, C1S, CRY1, DAPK3, VNN1, LSP1, ISG20, RGS5, ATF4, REG3A, UBE2L6,
SERPINF1, IRF7, PLAU, GULP1, WARS1, REG1B, ACKR1, CYFIP2, IFITM2, CXCL5, GRWD1, EEF1A2, TBX3, PDZK1IP1, MX1, COL6A1, FAM110B, JUNB, CLCA1, PWP1, BAHCC1, TRIB3, BIRC2, EGR1, IL24,
TIMM44, MFAP4, RIGI, ACTG2, PTK2, SOWAHC, TUBA1A, DUOX2, RETREG1, DDX39A, SERPINB6, SYNE3, AKAP8L, CXCL6, PRKACB, CCNB1IP1, MXRA8, BST2, BLNK, USP18, CCN2, NUAK1, ACSS3, SAMD4A, DEPP1,
FCGBP, LAT2, ESD, SOX10, OSBPL1A, MBL2, ALDH1A3, POLR2D, YBX3, FAR2, CCNA2, RELN, MAL, ACKR3, CHN2, CASP7, MEN1, CAVIN3, IL13RA2, DNTT, TCEAL9, SCG5, CLEC3B, CLIP2, F2RL1,
PKN1, PPIC, CEBPG, COCH, AEBP1, STK39, ANGPTL2, MAFF, STC1, PBX3, NDRG4, STMN2, TBCB, PDE4DIP, COL9A3, SST, CD3D, TNXB, EFNA1, DNAJC6, TMEM131L, ERAP2, DEFA6, PARP8, FABP1,
LGALS4, NRN1, PLVAP, FKBP11, FGF9, RARRES2, IKBKE, ERP29, E2F2, TPD52, BCAS3, ATP8A1, KLRK1, SHFL, ABCA8, PEG10, CD79A, DMTF1, CCN5, PHLDA2, QDPR, LUM, HOXB6, SPINK4, TIMP4,
BIN1, PTPRCAP, NES, AHNAK2, ELN, NCKAP1L, MFGE8, STAT5A, KLHL24, CDKN2C, NUPR1, PDLIM4, IMPA1, SDCBP, SELE, COL14A1, SRSF5, PRPS1, RFC5, L1CAM, DEFB1, BEX4, MUC13, SINHCAF, SEMA3B

Decreased expression (250):
PCNA, HPGD, CEACAM6, DNAJA3, NDNF, S100A9, S100A8, FGFR3, UPK1B, PBX1, MEIS2, CSTA, CDC42EP3, MNDA, CELSR1, MECOM, TACSTD2, UBE3C, USP7, ARNT2, TIMP1, KIF14, CYP1B1, ANO1, SLC30A1,
SERPINA1, HMGCS2, AKR1C3, DMD, SLPI, FLRT3, CYP4B1, ELANE, TYMS, SNX5, RASSF2, PELI1, CANX, ABCD3, DHCR24, KIF20A, S100A12, ATRN, TIMM9, TFDP1, PDGFC, KRT7, MS4A3, FGFR2, CDS1,
NT5E, MANSC1, ZNF512B, ID1, MSLN, PHACTR2, ZNF395, NRGN, SEC14L1, DCPH1, TBC1D9, MRTFB, CLIC5, B4GALT5, CLEC5A, AUTS2, SMC1A, FBP1, DDRGK1, CYP2B6, LEPROT, CD200, ADORA2B, DYNLT1, TMED5,
CHST15, FASTKD5, CPOX, SRGN, GBE1, RIN2, LONP2, ALDH5A1, NELL1, ALOX5, CDS2, KRT23, SAMSN1, ELAPOR1, EMX2, SRC, NFATC3, IARS2, FOLR1, PCLAF, GJA1, TNS3, LRP8, RRM2, CLEC7A,
ASPM, SCGB2A1, NOTCH2, ENC1, NLRP2, WT1, BDNF, SNRPB, PSMF1, ZWINT, TNFSF13B, CRYBG1, ABCC1, PRPS2, PIGB, KCNN4, SLBP, ITGAM, ID4, SLC15A2, ASXL2, FKBP4, LMO3, ALCAM, SERINC5,
IGFBP4, NEK2, AMIGO2, XIC, CEP55, MPZL2, COMT, RAP2A, BTBD3, HOPX, RPS6KA5, PRKCQ, USP6NL, SLC35E2B, EGFL6, RGCC, EGLN1, AQP3, GCK, SPAG16, CYBB, GALNT10, TFAP2C, ICMT, TBC1D9B,
GSTA1, C1orf56, SEPHS1, GRAMD1C, SIRT3, FCGR2A, ACOX1, RNF38, YTHDF1, HLA-DOB, PAPSS2, EIF4G1, DACH1, ADSS2, OSBPL11, FPR1, OXTR, GIMAP6, CBX1, ECHDC3, MFAP3L, SLC16A1, PANK2, NACC2, ALPL,
CCNE2, SLC35D1, PIGG, SLC26A2, HNMT, PRKCA, TLR1, MAGEA3, WIF1, COL11A1, KIF5B, RNASE1, SLC22A4, ELK4, CYB5A, SFTPD, HDAC4, ZNF124, SOX11, TMEM230, CSF2RB, DEFA4, NPR3, RAPGEFL1, CNIH1,
GINS1, HGSNAT, CD86, TVP23B, OPN3, DTX4, GOLGA2, DRAM1, NSFL1C, PLXNA1, ITPR1, DDX17, KRT15, SLC39A8, CLC, NTRK2, COL4A2, GSTT2, CX3CR1, HELLS, AKR1C1, SLC25A46, CLCA2, TMEM165, MAN2A1,
VPS28, IGSF3, ZBTB20, WDR45B, CPS1, CHN1, SAP30, ARID4A, BICC1, MAP3K8, SIRPA, MYH11, PRDX3, PLXNB1, CHST1, MPO, DESI1, TSPYL5, FDX1, ZBTB38, PGRMC2, CDC50A, PTCH1, SLC17A3, FAM120A

Set: PDE1C
phosphodiesterase 1C, calmodulin-dependent 70kDa. Cyclic nucleotide phosphodiesterases (PDEs) catalyze hydrolysis of the cyclic nucleotides cAMP and cGMP to the corresponding nucleoside 5-prime-monophosphates. Mammalian PDEs have been classified into several families based on their biochemical properties. Members of the PDE1 family, such as PDE1C, are calmodulin (see MIM 114180)-dependent PDEs (CaM-PDEs) that are stimulated by a calcium-calmodulin complex (Repaske et al., 1992 [PubMed 1326532]).[supplied by OMIM, Oct 2009] (NCBI Entrez Gene Database, 5137)
Link: https://ncbi.nlm.nih.gov/gene/5137
